Organism: Homo sapiens
Source: Enrichr library LINCS L1000 Chem Pert Consensus Sigs
Set type: genes differentially expressed after treatment with a drug or compound
Resource: https://maayanlab.cloud/sigcom-lincs/#/Download

Up-regulated or higher (249):
ABCC4, ACAT2, ACP5, ACSL4, ADIRF, AK4, ALDOB, ALDOC, AMIGO2, ANK2, ANPEP, AOPEP, AOX1, AQP9, ARG1, ARNT2, ATP1A2, BBOX1, BCAM, BCL2A1, BHMT, BMP4, BMP6, C5AR1, C7,
CA12, CA2, CACNA2D2, CALB1, CANT1, CARD10, CCK, CCNB1, CCNB2, CCNG2, CD36, CD40, CD52, CDC25B, CDC42, CDH2, CDKN3, CFH, CHAC1, CHN1, CLEC4A, COMMD8, COQ8A, COX7A1, CREB1,
CRIP2, CRP, CSF2RB, CST3, CSTB, CYCS, CYFIP2, CYP1B1, CYP3A5, CYP51A1, DHCR24, DHCR7, DNAJA3, DOCK4, DPYS, DPYSL2, EBP, EDNRB, ELOVL2, ELOVL6, EMCN, EPB41L1, EREG, ERG28, FABP4,
FADS1, FDFT1, FDPS, FKBP14, FKBP1B, FLRT3, FOXF1, FUT1, FUT8, FXYD2, GALNT6, GATM, GBP2, GC, GCA, GEMIN6, GIN1, GINS1, GMFB, GPI, GPM6B, GPR137B, GPX2, GPX3, GRB14,
GUK1, HAL, HEY1, HILPDA, HMGCR, HMGCS1, HOPX, HOXB6, HPGD, HSD17B7, HSPA2, HSPB8, HYAL1, ID2, IDI1, IFI27, IFI30, IFI6, IFIT1, IGFBP2, IL17RB, IL1RN, INSIG1, ITGAE, KRT14,
LAMP5, LEPR, LGALS3, LGALS3BP, LGALS4, LIPA, LMO2, LPL, LSM5, LSS, LTBP1, LXN, LYPLA1, MAP4K4, MCTP1, MECOM, MED21, MGAM, MGLL, MKKS, MMP9, MNAT1, MSMO1, NEFM, NELL1,
NFIB, NPY1R, NR2F1, NREP, NSDHL, NSG1, PCK1, PCNA, PCOLCE2, PDE1A, PDGFD, PDZK1, PGLS, PIGB, PIP5K1B, PKM, PLA1A, PLAT, PLCB1, PLEK, PLEKHF2, PLIN2, PLK1, PLPBP, PNPLA3,
POGLUT2, POSTN, PPP1R16B, PPP1R3C, PRPF4, PRSS3, PTGDS, PTGER3, PTGIS, PTPRO, PVALB, RAB29, RAP2A, RARRES2, RASSF2, RGS3, RHOBTB1, RIDA, RNASE1, ROBO1, RPIA, RTN2, S100A12, S100P, SAMSN1,
SAP30, SCD, SCML1, SERPINB5, SGCE, SIRPA, SKAP2, SLC12A2, SLC29A2, SLC37A4, SLC3A1, SLC6A8, SMAD6, SOX9, SPINK1, SPP1, SQLE, STK17A, STN1, STON1, SULT1C2, SUPV3L1, SUV39H1, SYNM, SYNPO,
TBC1D9, TCN1, TFPI, TFRC, TGDS, TIGAR, TIMM9, TMEM97, TMT1A, TMX4, TNIP1, TNNT1, TOB1, TPI1, TSPAN8, TUBB2B, TYRP1, UGCG, UMOD, UPP1, VCAM1, VNN2, WASF1, ZNF586

Down-regulated or lower (241):
USP7, MAGEA12, EGR1, PEG3, IGHMBP2, CCDC86, TCIM, TMPRSS2, CAMK2N1, CCN2, CLDN7, GCLM, TPTE, DNAAF1, CRY1, TNFRSF12A, CD44, ALDH5A1, CFAP298, AMT, ARHGAP4, TSHR, ALDH1A1, LRBA, C3,
RELB, TGFB1I1, IFT25, PPP2CB, CLEC11A, IL2RG, PGGHG, REXO2, PERP, PDP1, TM9SF3, LUC7L3, NFATC3, ASPSCR1, ST14, IKBKE, CREG1, SPAG1, MAOA, EFHC1, GALNT12, IRS2, E2F2, FOXA1, CASD1,
TAGLN, DPYSL3, CES1, TACSTD2, ELP1, DAD1, NOP53, CREB3L2, UAP1, TMSB15A, TG, TGFBI, JAK1, DKK1, MZB1, TPO, PRDX1, MAGEA6, SAT1, MAN2A1, PSD3, CHMP4A, MYOF, RUBCNL, DRC9,
FOXE1, PTPRN2, USP18, TRPM4, EFR3A, IGSF1, SARAF, GNAS, PCCB, PROM1, TSPYL4, CXCL8, TBX3, RRS1, GRIA2, PMEPA1, RUFY3, CLEC2B, CRISP3, MYO6, MAN1C1, SCN3A, RCAN1, KIF13B, HLA-B,
LGR5, ACADVL, ARHGDIB, EPB41L4B, RRP12, RPS4Y1, CXADR, KIAA0753, OGFOD3, PBXIP1, CDS1, COL4A5, APLP2, SPOCK1, CSRP1, CD55, GCG, CORO1A, SLC26A2, DUSP1, COL15A1, FKBP11, PCSK1, ABCA1, SLC35D1,
MAPK13, SLA, TBC1D31, CCN1, ECI1, SHTN1, VLDLR, GLG1, CDH3, FOSL1, PFN2, PLTP, A2M, DNMBP, TFPI2, NTRK2, AGAP1, DUOX2, IFI16, COPA, UBL3, YLPM1, MCCC2, CADM1, SSX1,
PAEP, SRSF5, SIK1, SELENOP, FN1, SORBS2, RAB25, SLC25A14, CNPY3, TUT7, VTCN1, NUDC, ABAT, CASP10, COL7A1, MMP11, IKZF1, DDX21, TCF4, OSR2, MAP3K5, MUC4, KRT7, BCLAF1, S100A7,
LAPTM4B, CLDN3, NKX2-1, COG5, CYP24A1, FUS, ALDH1A3, FCGBP, ARMCX2, ENPP1, USP11, GPATCH8, MXRA5, CDC20, MOCOS, CA8, ACSL5, ZBTB38, RGCC, AXL, BUD23, ITM2A, CACNA1D, APOD, AQP3,
ACP6, EFHD1, EPCAM, SLC5A6, TNFAIP3, SYCP2, GNA11, HSD17B8, LDLRAP1, MAP7, HLTF, UBE2G1, UBR7, PRKCH, ACAD8, PRG2, PBX3, LCN2, KYNU, APOBEC3B, ESRP1, YBX3, SEMA3C, KIF20A, SRSF11,
MUC16, DLK1, P4HTM, AHI1, CLCA1, GCLC, OXA1L, DUSP10, SLC25A6, DLG5, MAGEA3, ABL1, PDGFRA, GABRP, PPME1, PER2

Set: Maprotiline
